# CPC017 HEPG2 6H-ite-10.0

Organism: Homo sapiens
Source: Enrichr library LINCS L1000 Chem Pert
Set type: genes differentially expressed after treatment with a drug or compound
Resource: https://clue.io/

Up-regulated or higher (39):
AAGAB, ACTL7B, ACTL8, ADA, ADAMTS7, AIMP2, ANO10, AP3S2, APOC4, APOE, APPBP2, ATF4, BAG4, BBX, BCL6, CA4, CALU, CLTB, DSG2, EPB41L2, ERAP1, FAM13A, FBXO38, GTF2E2, HDAC6,
LY75, NPR2, PROS1, PSMD9, SH3BP5, SLC5A6, STK10, SYNGR3, TNFRSF11B, TNK2, TOP2A, USP14, ZNF329, ZNF862

Down-regulated or lower (42):
NPEPL1, ICAM3, TES, RREB1, ALX3, QTMAN, MVB12B, LAMB4, CD84, TAFAZZIN, ATP2B1, GGCX, AICDA, CUL9, HTR2C, COMMD8, REEP4, CEBPZ, OPRM1, UBR7, PHKA1, AKAP13, FAM53B, CLCA2, ISL1,
CALU, IFT122, ITSN1, ARID4B, PYCR3, GZMK, PKLR, RETREG2, RPA1, HNRNPL, COPS7B, CHP2, HTR3A, SLC26A1, BNIP3, FPGS, DTX2
